Organism: Homo sapiens
Source: Harmonizome dataset Carcinogenome Chemical Perturbation Carcinogenicity Signatures
Set type: small molecule perturbation
Association: gene-small molecule perturbation associations by differential expression of gene following small molecule perturbation
Measurement: gene expression by L1000 assay

Increased expression (37):
MOK, MYLK, CXCL2, CIAO3, CLPX, TREM1, INPP4B, RRS1, USP6NL, SNAP25, C5, KIF20A, GSTZ1, CHN1, PPP1R13B, CASP10, NUDT9, SGCB, EPHA3, DIPK1A, ASIC2, PCDHB11, APOF, IQSEC2, TGFB1I1,
STK32B, ART3, IKZF1, KLHL3, CCL20, FSD1, H2BC11, TDO2, CNPY3-GNMT, SLC2A4, AMPH, CCDC85B

Decreased expression (19):
- CDKN1B (cyclin dependent kinase inhibitor 1B)
- OXA1L (OXA1L mitochondrial inner membrane insertase)
- TARBP1 (tRNA guanosine 2 -O-methyltransferase TARBP1)
- SLC7A5 (solute carrier family 7 member 5)
- VAT1 (vesicle amine transport 1)
- HSD17B11 (hydroxysteroid 17-beta dehydrogenase 11)
- CCNB2 (cyclin B2)
- CTSD (cathepsin D)
- FGFR4 (fibroblast growth factor receptor 4)
- CASP7 (caspase 7)
- PRPF4 (pre-mRNA splicing tri-snRNP complex factor PRPF4)
- TXNDC9 (thioredoxin domain containing 9)
- PARP2 (poly(ADP-ribose) polymerase 2)
- DUSP11 (dual specificity phosphatase 11)
- CSK (C-terminal Src kinase)
- HS6ST1 (heparan sulfate 6-O-sulfotransferase 1)
- COXFA4L2 (cytochrome c oxidase hypoxia associated subunit FA4L2)
- PPP2R5A (protein phosphatase 2 regulatory subunit B'alpha)
- UBE2NL (ubiquitin conjugating enzyme E2 N like (gene/pseudogene))

Gene list: CRCGN014_HEPG2_3H:C23
aramite 0.01 um perturbation at 3 h in HEPG2 (Carcinogenome)
